Organism: Homo sapiens
Source: Enrichr library HDSigDB Human 2021
Set type: gene signatures collected for Huntington's disease research
Resource: https://www.hdinhd.org/

Genes (474):
CTSD WDR45 DPAGT1 CACNB3 ATP6V0C GTF3C1 RETREG2 USP11 ROCK1 MRPS2 PDK2 FLOT1 KIF21B CEP57 CAMK2B MBOAT7 CALM2 RAP1GAP PDXK DPYD SMARCD3 BCLAF1 NNAT TASOR2 CDK16
RAB11FIP3 BLCAP GPR137 HTT TMEM41B ATP6V0A1 FKBP8 SAXO6 MAPK3 NECAB2 CACNB1 CELSR3 TRPC1 XPO1 PRNP NOP56 MAPRE3 SERBP1 FAM32A MSRA MEX3C ISYNA1 PEX2 CDC42BPB ATG9A
AGTPBP1 RGS12 MINPP1 MYG1 AP2A2 ITM2B CPD CACNG3 PPP2R2B FCF1 TSPOAP1 UBA1 FANCL GRINA LZTS1 SMC3 ISOC1 TVP23C ST13P5 SPRY4 FXYD6P3 CA11 DOC2A DGKA AP2M1
MIR3064 APLP2 PRPF39 EML1 KATNB1 AK1 BBS10 DMTF1 BBIP1 ZEB2 TLN2 NIPSNAP1 ARHGAP33 PLD3 BCL7B EVI5 TMEM38B NDUFA13 ZFPM2 WBP2 RASL10A PEX5 SLC25A11 FXYD7 TBC1D15
USP1 MACIR SMCHD1 HDAC5 YTHDC1 PPP2CB SYT5 PNPLA6 BTAF1 NHLRC2 MAPK8IP2 MPRIP CEP170B STRN4 ZDHHC17 PGBD5 CTBP2 KAT6B AGPAT1 DHX29 ATP6V1F PHF3 CX3CL1 REX1BD NSMF
BCL2L2 RAD23A USP5 GPR153 NFE2L1 SS18 PAIP1 CAPNS1 ADGRL1 IDH3G CYP46A1 MTA1 ZNF112 DIMT1 RPL7 SPART AMD1 RAB21 SMARCA5 RARA ARF4 MBIP CEP170 MRPS18A DPH1
STUM TMED7 PCMTD2 LRIF1 CADM3 TAPBP TLE5 RNF208 ATG3 SEPTIN5 PSME3 FLOT2 RPS6KA5 ZNF292 ICAM5 STX1A NUDC NOL9 GPM6A VPS13C HMGN3 ARHGDIA ITPKA BBLN TM2D1
CNOT3 VAMP2 BAG6 SSR1 NAPA GPI H1-10 SLIT1 SPTSSA UBTF NRSN2 BAIAP2 ADH5 ARRB2 DMTN ARGLU1 MPPED1 WASHC4 CHD3 PRAF2 ECSIT HS3ST2 ZNF358 SLC4A3 TCEA2
PLEKHO1 CETN3 PIGF SYN1 IQSEC3 EEF1A2 ZNF518A HCFC1R1 TMEM8B FNDC4 RNF187 RCAN1 RAB3A R3HDM2 PPFIA1 CAST MICU2 PANK3 RIPOR1 HSPBP1 KTN1 EFNA3 CDK9 CCDC90B ZBTB7A
PIKFYVE PNN CTNNBIP1 HAUS3 HPCA LY6E GNA11 DEK TMED5 DDA1 HGS EHBP1L1 MEN1 TUBB ARFIP2 THY1 SEC23B OSBPL1A MCCC1 NBL1 MEA1 POLR2A EPHB6 MAPK1IP1L KLHDC3
HAT1 ABCD3 FXYD6 SRP9 NUP160 SGSM2 AP3B2 GGA3 GALE PALM SCAMP5 FAM89B KCTD13 CDK10 PKM SCP2 KCTD3 CCDC85B INO80B FUBP3 NUCB1 PLS3 CDC34 TRIM3 POMP
ZNF287 SBF1 NOL7 TMEM168 DDX41 ARMC6 RUNDC3A RPS6KA4 MFN2 CHD5 TVP23B GCA MLST8 ADD2 RHOT1 TVP23C-CDRT4 ATP13A2 NOP10 PTPA PHYHIP ARID4B ADGRB2 GAP43 DEGS1 FAM8A1
THTPA ATP5F1D PLPPR2 PICALM HIGD1A PPM1B TMEM160 ANKRA2 BASP1 PKN2 GRIN1 ZFX CDK5 PCNX4 CSGALNACT2 VIPR1 FXR1 ATN1 SPTBN2 PSD RHOT2 TBCA RBL2 SLC22A17 TFE3
SYN2 KCNAB2 TRMT1 DMXL1 AIMP1 CPNE6 SRM TMED7-TICAM2 RALGPS2 LSM5 NPTXR PAK2 COPB1 AHCTF1 DHX30 DDX5 RUSF1 RTN2 RYBP AP1S1 DCTN1 SENP6 MIF PCSK2 PSMF1
MARK3 DLG3 CAPN1 EIF2AK3 USP19 UBE4A DDN IQSEC2 MAP1S FUBP1 NRGN HRAS RFC1 DDRGK1 APPBP2 ARF3 ARHGEF17 STAM MED23 CORO1A ASAH1 SEC31A EPB41L1 HIBCH ACAP2
AP2S1 RIOX2 SAR1B PLPP1 KDM6A CEP350 GP1BB RRP1B NCDN PCDH7 FURIN PLXNA1 AGRN HNRNPR PRKAR1B SLC25A22 MLF2 SAV1 KCNK3 SCN3B HACD2 PIP5K1C CLIP3 SLC4A5 NEMF
MICOS10-NBL1 CACNA1A ASF1A SCAF11 EFHD2 TRIM2 KAT5 PEF1 DEAF1 CALM3 VPS4B SNCG DOCK9 C2CD2L MORF4L2 ST13 ENPP4 SRSF11 SEZ6L2 ZCCHC8 ARF1 NEK4 PPME1 CALY TIA1
LRRFIP2 ST13P4 TFAM OVCA2 CLTB GREB1 SNCB SPTLC1 AHDC1 SELENOF SEMA4F CALM1 GIT1 NAP1L1 IQSEC1 KLF9 SPOCK2 SLC17A7 SEM1 RAB11B RABAC1 ZNF710 LDOC1 LRP8 TMEM59L
CLK4 SCHIP1 SPAST NSFL1C DTX3 RALGAPA1 GABBR1 ZNHIT6 IQCJ-SCHIP1 SYNGR1 SUPT6H SAP30 SPTAN1 DBN1 RHBDL1 PRP4K CABIN1 CNTNAP1 UROS SYP LPCAT4 HMGB2 TSC2 MGAT4B

Gene list: Glutamatergic Neuron Gene Module M10 From Cerebral Cortex PMID18849986
Study: PMID:18849986
